CPC015 MCF7 6H-proscillaridin a-10.0
Homo sapiens, Enrichr library LINCS L1000 Chem Pert

Set type: genes differentially expressed after treatment with a drug or compound
Resource: https://clue.io/

Up-regulated or higher (19):
ALDOC AMDHD2 APOO ATP5MJ BUB1 CARMIL1 CCL18 CD3G CHMP1B CNPY2 CYP51A1 EGFR HNF4G IFNA2 KIF5C RAD50 SPAG7 TAF1A ZC3H7B

Down-regulated or lower (20):
- NRIP3 (nuclear receptor interacting protein 3)
- GZMK (granzyme K)
- ZZEF1 (zinc finger ZZ-type and EF-hand domain containing 1)
- ZNF79 (zinc finger protein 79)
- JMJD7 (jumonji domain containing 7)
- ARHGAP26 (Rho GTPase activating protein 26)
- NMT1 (N-myristoyltransferase 1)
- HTR2C (5-hydroxytryptamine receptor 2C)
- ZNHIT2 (zinc finger HIT-type containing 2)
- ZNF783 (zinc finger protein 783)
- ZYX (zyxin)
- ID4 (inhibitor of DNA binding 4)
- MNAT1 (MNAT1 component of CDK activating kinase)
- ZNHIT6 (zinc finger HIT-type containing 6)
- TERF2IP (TERF2 interacting protein)
- PKLR (pyruvate kinase L/R)
- HTR3A (5-hydroxytryptamine receptor 3A)
- POLR1HASP (POLR1H antisense, pseudogene)
- ZP2 (zona pellucida glycoprotein 2)
- ZSCAN16 (zinc finger and SCAN domain containing 16)
